Organism: Homo sapiens
Source: Harmonizome dataset Tahoe Therapeutics Tahoe 100M Perturbation Atlas
Set type: drug perturbation
Association: gene-drug perturbation associations by differential expression of gene following drug perturbation
Measurement: gene expression by RNA-seq

Increased expression (100):
COL6A3, ASPH, STC1, PLOD2, NALF1, GBE1, AKAP12, FNDC3B, IGF2BP3, HDAC9, TRIO, FAM13A, BACE2, TTC3, CEMIP, NDRG1, CD44, FNIP1, LOX, CANX, HSP90AB1, MACF1, EXT1, ERRFI1, HMGA2,
MON2, OSMR, CALU, GOLGA4, AGPAT5, BNIP3L, HELZ, SLC39A11, ANO6, APP, MCTP1, HDLBP, ITGA2, DST, COPB1, JARID2, CLTC, MAST4, SRP54, PMM2, P4HA1, GOLGB1, HIPK2, VEGFA, ERO1A,
RUNX1, HYCC1, ZCCHC7, COPA, HIVEP2, SUCO, NPM1, SEC24D, MYCBP2, RAPGEF6, SEC31A, COG5, USP47, TRA2A, SEMA5A, HSPA8, SON, KDELR2, SNX13, SBF2, UTY, HSPA9, LAMB1, AP3B1, YEATS2,
SLC5A3, EYA1, MORF4L2, FAM219A, MAP4K4, MCTP2, GFPT1, SCFD1, CLINT1, ZFAND3, HERC4, COG6, AKAP9, RAB7A, TAS2R14, ASCC3, DTNA, NEDD4, PHF3, MMP12, TFPI, ZC3H11A, SEC23A, EIF4G2, ZNF841

Decreased expression (100):
VIM, IGFBP3, FTL, TMSB10, PTMA, GAPDH, TPM4, RPL35A, MT2A, HLA-B, RPLP1, RPL37A, TPT1, PDE4D, RPS6, RPLP2, HIP1, ACTG1, HLA-A, RPS13, RPS25, WSB1, CXCL8, RPL23, RPS27A,
RPL31, HSP90AA1, NLGN1, RPL28, VCL, S100A10, RPL37, RPS8, IGFBP5, RNF213, CAVIN1, ENO2, AHNAK2, IQCJ-SCHIP1, RPL34, SERPINE2, ARPC2, RPS29, RPL7A, SEPTIN9, CALM2, TIMP2, VDAC1, RPS16, RPS12,
RPL9, RPS23, FN1, S100A6, KYNU, LMNA, RAB31, RPL36, ZMYND8, RPL38, SP100, PKM, PDLIM5, PSD3, RPL27A, RPS24, POTEF, MKI67, EGR1, TGFBI, RPL13A, CYP1B1, ARID4B, SMC4, RPL11,
HNRNPH1, RAN, ANXA2, IGF2, GNB1, ACTN4, SYT1, RPS20, YWHAB, RTN4, SPARC, RPS17, PLEC, ABR, RPS5, TOP2A, LAMB3, RPS27, LGALS1, PCDH7, PSMA7, MYL6, SLC25A36, RPS14, IFITM3

Set: AZD-8055_H4
AZD-8055 perturbation in H4 cell line (Tahoe Therapeutics)
